Set: amprolium-4825
Species: Homo sapiens
Database: Harmonizome dataset CMAP Signatures of Differentially Expressed Genes for Small Molecules
Set type: small molecule perturbation
Association: gene-small molecule associations by differential expression of gene following small molecule perturbation
Measurement: gene expression by microarray

Increased expression (99):
- ALDH1L1 (aldehyde dehydrogenase 1 family member L1)
- ANGPTL2 (angiopoietin like 2)
- AP4E1 (adaptor related protein complex 4 subunit epsilon 1)
- ARHGEF2 (Rho/Rac guanine nucleotide exchange factor 2)
- ATP6V0A2 (ATPase H+ transporting V0 subunit a2)
- BAIAP3 (BAI1 associated protein 3)
- BAZ2A (bromodomain adjacent to zinc finger domain 2A)
- BRF1 (BRF1 general transcription factor IIIB subunit)
- CAMK2B (calcium/calmodulin dependent protein kinase II beta)
- CAMSAP1 (calmodulin regulated spectrin associated protein 1)
- CARF (calcium responsive transcription factor)
- CD47 (CD47 molecule)
- CDC42 (cell division cycle 42)
- CHD5 (chromodomain helicase DNA binding protein 5)
- COL1A1 (collagen type I alpha 1 chain)
- CR1 (complement C3b/C4b receptor 1 (Knops blood group))
- CTNS (cystinosin, lysosomal cystine transporter)
- DCTN1 (dynactin subunit 1)
- DLEU2 (deleted in lymphocytic leukemia 2)
- DUSP6 (dual specificity phosphatase 6)
- EFNB3 (ephrin B3)
- EPHB1 (EPH receptor B1)
- ERAP1 (endoplasmic reticulum aminopeptidase 1)
- FGF18 (fibroblast growth factor 18)
- FMO5 (flavin containing dimethylaniline monoxygenase 5)
- FOXG1 (forkhead box G1)
- FSCN3 (fascin actin-bundling protein 3)
- GABBR2 (gamma-aminobutyric acid type B receptor subunit 2)
- GJB3 (gap junction protein beta 3)
- GNA14 (G protein subunit alpha 14)
- GP2 (glycoprotein 2)
- GPR173 (G protein-coupled receptor 173)
- H4C5 (H4 clustered histone 5)
- HLA-DMB (major histocompatibility complex, class II, DM beta)
- HOXB6 (homeobox B6)
- HR (HR lysine demethylase and nuclear receptor corepressor)
- HS3ST3A1 (heparan sulfate-glucosamine 3-sulfotransferase 3A1)
- ICA1 (islet cell autoantigen 1)
- IFNA14 (interferon alpha 14)
- IGFBP5 (insulin like growth factor binding protein 5)
- IL11 (interleukin 11)
- ITGB3 (integrin subunit beta 3)
- KCNH2 (potassium voltage-gated channel subfamily H member 2)
- KLHL20 (kelch like family member 20)
- MFSD11 (major facilitator superfamily domain containing 11)
- MGAT5 (alpha-1,6-mannosylglycoprotein 6-beta-N-acetylglucosaminyltransferase)
- MID1 (midline 1)
- MMP25 (matrix metallopeptidase 25)
- MTHFR (methylenetetrahydrofolate reductase)
- NDST1 (N-deacetylase and N-sulfotransferase 1)
- NR2E3 (nuclear receptor subfamily 2 group E member 3)
- NT5M (5',3'-nucleotidase, mitochondrial)
- NUDT11 (nudix hydrolase 11)
- NXPE3 (neurexophilin and PC-esterase domain family member 3)
- ODAD2 (outer dynein arm docking complex subunit 2)
- OR1D2 (olfactory receptor family 1 subfamily D member 2)
- OSGIN2 (oxidative stress induced growth inhibitor family member 2)
- PCLO (piccolo presynaptic cytomatrix protein)
- PHC3 (polyhomeotic homolog 3)
- PIK3IP1 (phosphoinositide-3-kinase interacting protein 1)
- PLAU (plasminogen activator, urokinase)
- PMCHL1 (pro-melanin concentrating hormone like 1 (pseudogene))
- PMFBP1 (polyamine modulated factor 1 binding protein 1)
- PML (PML nuclear body scaffold)
- PMS2P2 (PMS1 homolog 2, mismatch repair system component pseudogene 2)
- POLR2J4 (RNA polymerase II subunit J4 (pseudogene))
- PPP1R14D (protein phosphatase 1 regulatory inhibitor subunit 14D)
- PRDM2 (PR/SET domain 2)
- PTCRA (pre T cell antigen receptor alpha)
- PTPRD (protein tyrosine phosphatase receptor type D)
- RAB6B (RAB6B, member RAS oncogene family)
- RBFOX1 (RNA binding fox-1 homolog 1)
- ROCK2 (Rho associated coiled-coil containing protein kinase 2)
- RUNX1 (RUNX family transcription factor 1)
- RUSC2 (RUN and SH3 domain containing 2)
- SIGLEC8 (sialic acid binding Ig like lectin 8)
- SLC12A4 (solute carrier family 12 member 4)
- SLC7A10 (solute carrier family 7 member 10)
- SMAD3 (SMAD family member 3)
- SOS2 (SOS Ras/Rho guanine nucleotide exchange factor 2)
- TAOK2 (TAO kinase 2)
- TEF (TEF transcription factor, PAR bZIP family member)
- TLE4 (TLE family member 4, transcriptional corepressor)
- TMPRSS2 (transmembrane serine protease 2)
- TNFRSF10B (TNF receptor superfamily member 10b)
- TNFRSF11B (TNF receptor superfamily member 11b)
- TNFRSF9 (TNF receptor superfamily member 9)
- TPMT (thiopurine S-methyltransferase)
- TRIM36 (tripartite motif containing 36)
- TSC22D2 (TSC22 domain family member 2)
- TTLL3 (tubulin tyrosine ligase like 3)
- USP22 (ubiquitin specific peptidase 22)
- UTRN (utrophin)
- VPS37A (VPS37A subunit of ESCRT-I)
- ZFHX2 (zinc finger homeobox 2)
- ZFP30 (ZFP30 zinc finger protein)
- ZFX (zinc finger protein X-linked)
- ZNF480 (zinc finger protein 480)
- ZNF609 (zinc finger protein 609)

Decreased expression (99):
MANBA, DGCR11, SCMH1, LSM7, MYO1D, STAG3, RUNDC3B, RPL10L, C1orf159, ASPSCR1, CSTA, TIMM17B, ZCWPW1, RRP9, ALKBH4, TSPO, PACS1, SLC26A6, HLA-DRB1, MOSPD3, POLD2, NT5C, SCGB2A2, ENTREP1, TUBA3C,
CAPG, VWA1, UNC119, DNAJC17, CORO7, LAMA3, NRSN2, ZNF862, TUT1, MUM1, TRMT2A, DHX57, NKAIN1, SKI, AP1B1, USB1, PCDHB3, HSD17B1, CTDP1, LARP6, RPAP1, ZNF324, PTPRU, ARL15, SLC20A2,
NUDT2, ZNF701, MTHFSD, KDM5C, CLDN15, SCAMP5, KRT8P12, GNG4, CHPF, PIGQ, PRSS16, UGGT2, HMOX1, SDC3, MOGS, ODF2, SUZ12P1, CA11, SPAG4, MRM1, GINS4, TBC1D17, MPP3, NOL12, FKBP10,
GCHFR, ERO1A, GPX2, PANK4, TCTA, PCYT2, ZNF747, THOP1, SNIP1, MITF, MKS1, CNN2, INO80D, ERN2, TDRD7, GEMIN8, MTMR12, ADCY6, MEFV, NTHL1, CKB, MED15, DSCAM, DEAF1
